Organism: Homo sapiens
Source: Enrichr library LINCS L1000 Chem Pert
Set type: genes differentially expressed after treatment with a drug or compound
Resource: https://clue.io/

Up-regulated or higher (124):
AAGAB, AASS, ACKR4, ACSBG1, ADCYAP1, ADGRG1, ADH5, ADO, ADRA1A, AKR1B1, AKR1C2, ALG12, ALOX5AP, AMDHD2, ANP32A, APBB2, APOB, APOE, ARHGAP12, ARHGEF17, ARHGEF3, ARID5B, ASIC2, ATF7IP, ATP2A2,
BABAM2, BAIAP2, BAZ2A, BBX, BLCAP, BRD3OS, C6orf47, CA14, CAPN10, CAPZB, CASP10, CCDC144A, CCDC47, CCL18, CCR1, CD84, CD8B, CD93, CDKL1, CEBPD, CFH, CFLAR, CGGBP1, CHEK1, CIB2,
CLCN7, CLCNKB, CLEC16A, COL6A3, CST8, CTDSP2, CUL5, CYP2R1, DCTD, DCTN5, DDIT4, DGKE, DLG1, DNMT3L, DOCK2, DPM2, DRD1, DYNLL1, EDEM3, EIF2B3, EPN2, ERAP1, ERG, EYA2, EZH1,
FBXO42, FOXG1, FYN, FZD1, GAPDH, GAS1, GCAT, GLP1R, GNA11, GNAT1, GTSE1, HACL2, HDAC1, HEMK1, HEXA, HLF, HMGA2, IGLV2-23, IL16, IL17RC, INF2, ING1, KATNA1, KLF9, LAP3,
MACF1, MAP4K5, MARS1, MNAT1, MOG, NEUROG3, NPRL3, P2RY13, PKIG, PLS1, PNOC, PPP2R3C, PRCP, PRKAG2, PROM1, PTPN2, PTPRB, SHTN1, SYNE2, TIMM44, TRAPPC6A, ZNF451, ZWILCH, ZWINT

Down-regulated or lower (125):
- ABHD2 (abhydrolase domain containing 2, acylglycerol lipase)
- ADAM22 (ADAM metallopeptidase domain 22)
- ADAM5 (ADAM metallopeptidase domain 5 (pseudogene))
- ADAMTS7 (ADAM metallopeptidase with thrombospondin type 1 motif 7)
- ADAMTS9 (ADAM metallopeptidase with thrombospondin type 1 motif 9)
- ADM (adrenomedullin)
- ADRB2 (adrenoceptor beta 2)
- AEBP1 (AE binding protein 1)
- AJAP1 (adherens junctions associated protein 1)
- AKIRIN1 (akirin 1)
- AKT1 (AKT serine/threonine kinase 1)
- ALDH18A1 (aldehyde dehydrogenase 18 family member A1)
- AMBRA1 (autophagy and beclin 1 regulator 1)
- AMH (anti-Mullerian hormone)
- ANKHD1 (ankyrin repeat and KH domain containing 1)
- ANKRD36BP2 (ankyrin repeat domain 36B pseudogene 2)
- ANO10 (anoctamin 10)
- ARAP3 (ArfGAP with RhoGAP domain, ankyrin repeat and PH domain 3)
- ARFGEF2 (ARF guanine nucleotide exchange factor 2)
- ARHGAP26 (Rho GTPase activating protein 26)
- ARL4A (ARF like GTPase 4A)
- ATN1 (atrophin 1)
- ATP5MJ (ATP synthase membrane subunit j)
- AURKA (aurora kinase A)
- BACH1 (BTB domain and CNC homolog 1)
- BAG5 (BAG cochaperone 5)
- BCL6 (BCL6 transcription repressor)
- BTN3A1 (butyrophilin subfamily 3 member A1)
- C6orf62 (chromosome 6 open reading frame 62)
- CALU (calumenin)
- CAMLG (calcium modulating ligand)
- CASP10 (caspase 10)
- CCNC (cyclin C)
- CCPG1 (cell cycle progression 1)
- CD47 (CD47 molecule)
- CDKN2D (cyclin dependent kinase inhibitor 2D)
- CEP290 (centrosomal protein 290)
- CHD9 (chromodomain helicase DNA binding protein 9)
- CIAO3 (cytosolic iron-sulfur assembly component 3)
- CLDN9 (claudin 9)
- CLK4 (CDC like kinase 4)
- CNGB3 (cyclic nucleotide gated channel subunit beta 3)
- CNOT4 (CCR4-NOT transcription complex subunit 4)
- COA1 (cytochrome c oxidase assembly factor 1)
- COL2A1 (collagen type II alpha 1 chain)
- CPNE6 (copine 6)
- CRK (CRK proto-oncogene, adaptor protein)
- CRYZ (crystallin zeta)
- DAXX (death domain associated protein)
- DBN1 (drebrin 1)
- DCAKD (dephospho-CoA kinase domain containing)
- DEGS1 (delta 4-desaturase, sphingolipid 1)
- DLGAP1 (DLG associated protein 1)
- DNM2 (dynamin 2)
- DOP1A (DOP1 leucine zipper like protein A)
- DUSP3 (dual specificity phosphatase 3)
- DZIP3 (DAZ interacting zinc finger protein 3)
- EED (embryonic ectoderm development)
- EFCAB14 (EF-hand calcium binding domain 14)
- EGFR (epidermal growth factor receptor)
- ELAVL2 (ELAV like RNA binding protein 2)
- FERMT2 (FERM domain containing kindlin 2)
- FGFR2 (fibroblast growth factor receptor 2)
- FOLH1 (folate hydrolase 1)
- FUBP1 (far upstream element binding protein 1)
- GABRG2 (gamma-aminobutyric acid type A receptor subunit gamma2)
- GABRR2 (gamma-aminobutyric acid type A receptor subunit rho2)
- GALR3 (galanin receptor 3)
- GAS6 (growth arrest specific 6)
- GDF2 (growth differentiation factor 2)
- GK (glycerol kinase)
- GM2A (ganglioside GM2 activator)
- GNAI1 (G protein subunit alpha i1)
- GP9 (glycoprotein IX platelet)
- GRK3 (G protein-coupled receptor kinase 3)
- GTPBP4 (GTP binding protein 4)
- GUCY1A2 (guanylate cyclase 1 soluble subunit alpha 2)
- H2AC4 (H2A clustered histone 4)
- H2AZ2 (H2A.Z variant histone 2)
- HAUS6 (HAUS augmin like complex subunit 6)
- HCG4B (HLA complex group 4B)
- HGF (hepatocyte growth factor)
- HLA-DRA (major histocompatibility complex, class II, DR alpha)
- HMGCS1 (3-hydroxy-3-methylglutaryl-CoA synthase 1)
- HNRNPL (heterogeneous nuclear ribonucleoprotein L)
- HTR2C (5-hydroxytryptamine receptor 2C)
- HTR3A (5-hydroxytryptamine receptor 3A)
- IFNGR1 (interferon gamma receptor 1)
- IL1B (interleukin 1 beta)
- KDELR2 (KDEL endoplasmic reticulum protein retention receptor 2)
- KIF14 (kinesin family member 14)
- LAGE3 (L antigen family member 3)
- LSR (lipolysis stimulated lipoprotein receptor)
- MYL9 (myosin light chain 9)
- NALF2 (NALCN channel auxiliary factor 2)
- NUMA1 (nuclear mitotic apparatus protein 1)
- OPLAH (5-oxoprolinase, ATP-hydrolysing)
- PAFAH1B3 (platelet activating factor acetylhydrolase 1b catalytic subunit 3)
- PIP4K2B (phosphatidylinositol-5-phosphate 4-kinase type 2 beta)
- PLEKHH3 (pleckstrin homology, MyTH4 and FERM domain containing H3)
- PPP1R17 (protein phosphatase 1 regulatory subunit 17)
- PRKACA (protein kinase cAMP-activated catalytic subunit alpha)
- PSME2 (proteasome activator subunit 2)
- PSMG1 (proteasome assembly chaperone 1)
- RECK (reversion inducing cysteine rich protein with kazal motifs)
- REEP4 (receptor accessory protein 4)
- REEP5 (receptor accessory protein 5)
- RPL39L (ribosomal protein L39 like)
- RRP12 (ribosomal RNA processing 12 homolog)
- SHB (SH2 domain containing adaptor protein B)
- SMAD3 (SMAD family member 3)
- SMNDC1 (survival motor neuron domain containing 1)
- SNCA (synuclein alpha)
- SNHG20 (small nucleolar RNA host gene 20)
- SPTAN1 (spectrin alpha, non-erythrocytic 1)
- STAT5B (signal transducer and activator of transcription 5B)
- TGFBR2 (transforming growth factor beta receptor 2)
- TJP1 (tight junction protein 1)
- TOR1A (torsin family 1 member A)
- TRAM2 (translocation associated membrane protein 2)
- TRAPPC13 (trafficking protein particle complex subunit 13)
- UBE2A (ubiquitin conjugating enzyme E2 A)
- UBE3B (ubiquitin protein ligase E3B)
- WASF3 (WASP family member 3)
- ZMYND11 (zinc finger MYND-type containing 11)

Gene set: CPC002 VCAP 24H-danazol-10.0
